Organism: Homo sapiens
Source: Enrichr library RNAseq Automatic GEO Signatures Human
Set type: genes differentially expressed between conditions of a GEO RNA-seq study

Up-regulated or higher (250):
A2ML1, ABCC1, ADCY1, ADCY3, AEBP2, AEN, AHSA1, AKR7A2P1, ALPG, ALYREF, ANKRD13B, ANKRD27, ANKZF1, ARHGEF16, ASNS, ASNSP1, ASPNAT, ATF6B, ATIC, ATP13A2, ATP1B3, ATP2A3, ATP6V1B1, BCAS4, BICDL2,
BOP1, BSPRY, BST2, CABLES1, CACNG6, CALHM2, CARHSP1, CARM1, CBS, CCDC124, CCDC85B, CCDC88B, CD79B, CELSR2, CGNL1, CITED4, CKMT1A, CKMT1B, CKS2, CNBP, CNNM4, CNOT3, COQ8A, CRIPTO, CS,
CSNK1E, CTD-2311M21.2, CTDP1, CYP2S1, DAXX, DAZAP1, DCAF1, DDX21, DDX39A, DDX54, DEPDC1B, DEPDC5, DGKZ, DHX37, DLST, DLX4, DNAJA2, DNAJB6, DNMT1, DTWD1, EIF3B, EIF5A, EIF5AL1, ENTR1, ESRP1,
FABP5, FARSA, FASTKD4, FBLN2, FCHO1, FDXR, FUT8, FZD10, G6PD, GAL, GGCT, GNB1L, GTPBP4, H1-0, HCFC1, HCN2, HERC5, HMG20B, HMGB3, HNRNPUL1, HSPA4L, IER2, IFI30, IFRD2, IPO7,
IRF3, JADE1, KIF3C, KLRG2, KRT16, L1CAM, LOC102724560, LPAR5, LPCAT1, LRP8, LSM12, LYNX1, MANSC1, MAP1S, MARK1, MKRN1, MMD, MREG, MT1X, MT2A, MTA2, MTHFD1L, MTHFD2, MYBBP1A, MYO10,
N4BP3, NELFA, NMNAT2, NMRK2, NR2C2AP, NRARP, NRXN2, NSUN5, NUP153, PARD3, PCDHGA4, PELP1, PFDN2, PFN1, PHC1, PIP4P1, PLAAT1, PLAAT5, PLEKHG4B, PLPP2, PMAIP1, POU2F2, PPFIA3, PPME1, PPP2R2B,
PPP2R2C, PPRC1, PRKX, PROM2, PROSER1, PRR14L, PRSS27, PSMA6, PTENP1, PTGES2, RAC3, RALBP1, RASSF3, RBM14, RGS10, RNF144B, RNF168, RNF44, RP1-302G2.5, RPS6KL1, RRP12, RRP7BP, RTTN, SACK1H, SAMD1,
SCNN1A, SEMA6A, SERPINB9, SERTAD3, SF3B4, SH3GL3, SHMT2, SINHCAF, SLC13A2, SLC16A5, SLC25A35, SLC29A1, SLC44A2, SLC4A11, SLCO3A1, SLTM, SMARCA4, SMARCD2, SMPDL3B, SOX15, SOX3, STIP1, STK32B, STRN4, SYMPK,
TAF6, TARS1, TBC1D22B, TBL3, TCERG1L, TCF15, TCF7L2, TENT5B, TFAP2A, TFAP2C, THOP1, TLE3, TLE6, TM7SF3, TMEM154, TMEM160, TMEM209, TMEM54, TP73, TRABD, TRABD2A, TRIAP1, TRIM22, TRIM62, TRIM65,
TSC22D4, TTLL12, TTLL4, TUBB3, UBE2G1, UBE2I, UBE2M, UBR5, UCK2, UTP18, VAC14, VARS1, VASP, VSIG10, WASHC5, WDR74, WEE1, XPO6, XPOT, XYLT1, YTHDF2, YWHAB, YWHAG, ZNF331, ZSWIM4

Down-regulated or lower (250):
ABCA1, ABCB10, ABCC6, ABCC6P1, AC255361.1, ACADSB, ACOX2, ACSS3, ADCY5, AGFG2, AGMAT, AGT, AHNAK2, AK4, AKR1D1, AL513122.2, ALCAM, ALDH18A1, ALDH2, ALDH5A1, ALPK3, AMER3, ANKDD1B, ANTXR2, APCDD1,
APOB, ARHGAP26, ARL10, ARMCX6, ARSL, ASS1, ATF2, B4GALT4, BDH2, BIRC2, BMP2K, BMP5, BPHL, C1RL, CA13, CA2, CA3, CACFD1, CALM3, CAPN5, CASP3, CCDC68, CERS2, CERS6, CGN,
CHDH, CHST9, CKAP4, CKB, CMTM6, CRLS1, CRY2, CTD-2224J9.8, CTD-3074O7.11, CUBN, CYS1, DACT1, DCDC2, DCHS1, DCTD, DERA, DHRS1, DKK1, DLC1, DMRTC1B, DNAH9, DNALI1, DOK4, DRC2, DRC4,
ECHDC2, EPB41L5, EPO, ESAM, EXTL3, F10, F2R, F7, FAM161B, FAM20C, FGFRL1, FKBP7, FLRT2, FOXA1, FOXP1, FRK, FTCD, FYB2, FZD4, GALNT16, GAMT, GDF10, GGT2P, GHR, GLCE,
GLYCTK, GNPAT, GOLGA7B, GOLIM4, GPAM, GPC3, GPRASP1, GPRC5C, GPRIN2, GPT, GSN, GXYLT2, HLA-DPA1, HMGCS1, HOGA1, HOXB5, HPN, HTR1E, IDH1, IGDCC4, IKBIP, INHBE, ISOC1, ITGAL, ITGB8,
KALRN, KARS1P2, KCTD12, KCTD7, KLC4, KLF2, LEF1, LHFPL2, LIN7A, LPA, LPGAT1, LRP2, MAGED4B, MAGEH1, MASP2, MBP, MDFI, MIEF1, MMRN1, MOV10, MRPS6, MSLN, MTHFR, MYOM2, NAB1,
NCOA1, NHERF4, NICOL1, NMT2, NOL4L, NPR3, OIT3, OTC, P3H1, PCBD1, PCDH12, PCDH17, PCDH7, PCYT2, PDXDC2P, PLCE1, PPIP5K1, PPP1R16A, PROC, PROS1, PRSS35, PSPH, PTPN18, PXDN, PYGL,
PYGO1, RAB11FIP3, RAPGEF5, RASSF6, RBKS, RHOB, RIPK4, RNF128, ROBO2, RP1-152L7.5, RP11-329A14.1, S100A13, SCARF2, SCCPDH, SCML4, SCP2, SEMA4G, SERPINH1, SFRP5, SH2D3C, SH3TC1, SIK2, SIX3, SLC22A17, SLC22A3,
SLC22A6, SLC26A1, SLC29A4, SLC35D1, SLC39A14, SLC39A5, SLITRK4, SMIM10L2A, SMIM24, SMTNL2, SOD2, SORBS2, SOX7, SPATS2, SPHK2, SPTLC3, SSUH2, STRADB, TAC3, TBX5, TECRP1, TIE1, TIMM10B, TLR2, TMEM141,
TMEM185A, TMEM63A, TMEM98, TMT1B, TNFSF12, TNNC1, TNNI1, TRAK2, TSPAN3, TST, TTC3, TTC38, TTR, UGDH, UNC13C, VIM, VWA7, VWCE, WASF3, WNT9B, XPNPEP1, ZBTB16, ZHX1, ZNF189, ZNF521

Gene list: Ths-Responding Genes Hepatocyte Development GSE124017 1
Study: GSE124017
